Set: A549 ABT-737 1ΜM 24H
Species: Homo sapiens
Database: Enrichr library Sciplex Drug Perturbation Signatures 2025
Set type: genes differentially expressed after treatment with a drug or compound
Resource: https://jaspar.elixir.no/

Up-regulated or higher (499):
ABCB8, ABCC1, ABCC2, ABTB2, ABTB3, ACACA, ACAD10, ACLY, ACOT9, ACTG1, ACTR1A, ACTR2, ACYP2, ADNP, AGO2, AGPAT4, AGR2, AHNAK, AKR1B1, AKR1B10, AKR1C2, AKR1C3, ALCAM, ALDH3A1, ANAPC1,
ANAPC5, ANKIB1, ANKMY2, ANKRD11, ANKRD27, ANXA1, AOPEP, AP2M1, APMAP, APPBP2, APRT, ARB2A, ARHGAP12, ARHGAP18, ARHGAP24, ARHGAP29, ARPC3, ARRB1, ASXL1, ASXL2, ATAD1, ATG16L1, ATL2, ATMIN, ATP1B1,
ATP2A2, ATP5F1B, ATP5MC1, ATP6V0A2, ATP6V0D1, ATXN7, BAIAP2L2, BAX, BAZ1A, BBX, BLTP2, BMPR1A, BRCA1, BRIP1, BUD23, CAMK1D, CAPNS1, CAPZB, CASP8, CAVIN1, CBX5, CCDC150, CCNJL, CCT2, CD151,
CD2AP, CD47, CDH2, CDKL5, CDT1, CELF1, CENPE, CENPF, CENPK, CENPP, CHST11, CIZ1, CLMN, CLTCL1, CMPK1, COL4A3, COP1, COPA, COPZ1, COX5B, COX6C, CST3, CSTF3, CTBP2, CTCF,
CTDSPL2, CUL1, DEK, DENND5B, DHX15, DHX32, DHX9, DIAPH2, DLG5, DNAJC1, DNAJC17, DNAJC3, DNM1, DNM2, DOCK10, DPP9, DPY19L3, DPY30, DST, EEF2K, EGFR, EIF2B3, EIF3B, EIF5B, ELMO1,
EMP2, ENO1, ENOX2, ENSA, ERBB4, ERMP1, ESR1, EXOC4, EXOSC1, FAM120A, FAM53C, FAM81A, FANCI, FANCM, FARS2, FASN, FAT1, FBXL5, FBXL7, FBXW11, FDFT1, FLNA, FLOT1, FMNL2, FNBP1,
FNBP1L, FNBP4, FOXA2, FOXJ3, FUCA2, FUT8, GAPDH, GCLM, GFRA1, GGNBP2, GIGYF2, GNAQ, GNPDA1, GON4L, GPC6, GPHN, GPX2, GRB2, GSK3B, H3-3B, HDGF, HIF1A, HLCS, HMGA1, HMGCS1,
HNRNPK, HSF1, HSP90B1, HSPA4, HSPA5, HSPA9, HSPH1, HUWE1, IARS1, IARS2, IER5L, IFNGR2, IGF1R, IGFBP4, INTS1, INTS10, ITFG2, ITGAV, ITPK1, ITSN2, KANK1, KARS1, KCTD1, KDM6A, KIAA0232,
KIAA2013, KIF1C, KIF4A, KPNB1, KRT18, KRT7, KRT8, KRT81, LAMA5, LARP1B, LIMS1, LMAN2, LOC112694756, LPCAT1, LRCH1, LRP10, LRPAP1, LRRC41, LRRFIP1, LUC7L, LURAP1L, MACF1, MAP1B, MAP7, MARCHF7,
MARK2, MASTL, MAVS, MBD4, MBD5, MBNL2, MCCC1, MCM10, MDM2, MED13L, MGST3, MICAL3, MIGA1, MIS18BP1, MLEC, MLLT3, MLPH, MOSMO, MPRIP, MRTFA, MSH2, MSH3, MSN, MTIF2, MYLK,
MYO19, MYOF, N4BP2, NAPEPLD, NCAPG2, NDUFA1, NDUFA10, NDUFAF6, NEDD1, NEMF, NFATC2IP, NFE2L2, NFIA, NHSL3, NOL10, NOL9, NOP56, NOTCH3, NPEPPS, NPRL3, NR6A1, NRP2, NUDC, NUMA1, NUMBL,
NUP153, NUP62, OGDH, P4HB, PACSIN2, PAN3, PAPOLA, PAPSS1, PCCA, PCDH7, PCLO, PCM1, PDCD6IP, PDE4B, PDIA6, PDSS2, PHPT1, PIK3C2A, PKM, PLCE1, PLEC, PLEKHA7, PLS3, PM20D1, PMEPA1,
PNN, PNPT1, POLA1, POLE, POLL, POLR1B, POLR2D, POLR2I, POLR2L, PPCDC, PPHLN1, PPP1CB, PPP2R2C, PPP3CA, PRAG1, PRIM2, PRKAR2A, PRKCE, PRKCSH, PRKD2, PROC, PROCR, PRPSAP2, PRR14L, PRRC2C,
PSD3, PSMA1, PSMC4, PSMD1, PTMA, PTPRJ, PUM2, PUM3, PXDN, PYDC1, R3HDM2, RAB10, RAB11A, RABEP2, RABL6, RAD18, RAPGEF1, RASSF3, RBBP7, RBM10, RBM25, REPS1, REV3L, RFC2, RFX7,
RNASE12, RNF10, RNF13, RNF38, RNF43, RNGTT, RNPEP, RO60, ROCK1, RPL18, RPL19, RPL22, RPL26, RPL27, RPL30, RPL39, RPL7A, RPL7L1, RPL8, RPLP1, RPN1, RPS5, RRP7A, RSBN1L, RUVBL2,
S100A10, S100A11, S100A4, S100A6, SAMHD1, SCAF4, SCARB1, SCRN1, SELENOI, SENP1, SEPTIN11, SEPTIN9, SERPINA2, SETD2, SETDB1, SFSWAP, SIK3, SKAP2, SLC1A5, SLC25A43, SLC2A1, SLC35F3, SLC6A4, SLC7A11, SLIT3,
SMAD3, SMARCC2, SMC1A, SMIM44, SND1, SOCS5, SPATS2, SPIDR, SPINT2, SPOP, SRPK2, SSH2, STARD9, STAU2, STK24, STK32B, STOM, STX8, SUMF2, SUPT20H, SYNRG, SYT17, SZRD1, TACC1, TAF15,
TAF2, TALDO1, TASOR2, TBC1D15, TBC1D5, TBL1XR1, TCERG1, TCF7L2, TCOF1, TEAD1, TFG, TGFB1, TIMELESS, TIPIN, TKT, TLN1, TMEM117, TMEM168, TMEM50A, TMEM65, TMTC2, TMTC4, TMX1, TNFRSF10A, TNPO3,
TOMM40, TOP2B, TP53, TPI1, TRAPPC9, TRERF1, TRIM16, TRIM28, TRIM37, TTF1, TUBA1B, TUBA1C, TUFM, TVP23B, TXN2, UACA, UBAP1, UBE2G1, UBL4A, UBR2, UBR4, UGDH, UGGT1, UHRF2, USP15,
USP7, UTP4, VAC14, VGLL4, VRK2, WASL, WBP4, WDFY2, WDR62, XPO1, YARS2, YME1L1, YTHDF2, ZBTB38, ZCCHC8, ZFHX3, ZFP36L1, ZFR, ZNF281, ZNF292, ZNF451, ZNF654, ZNF766, ZRANB2

Down-regulated or lower (500):
ABCC3, ABCC4, ABL2, ACOT7, ADGRE5, ADGRG6, AGFG1, AGPAT3, AKAP10, AKAP12, AKAP13, ALDH1A1, ALDH3A2, ALS2, ANAPC16, ANK3, ANKRD17, ANKRD26, ANO6, ANP32A, AP2B1, ARFGAP3, ARFGEF1, ARHGAP26, ARHGAP44,
ARHGEF28, ARID1A, ARID1B, ARIH1, ATRN, ATRX, AVPI1, BAZ1B, BAZ2B, BCAS1, BCAS3, BCL2L13, BICC1, BLVRB, BMPR1B, BRD4, CADM1, CALU, CANX, CAPRIN2, CBL, CCDC138, CCDC91, CCSER2, CCT3,
CD109, CD44, CD59, CDC42BPA, CDHR3, CDK17, CDK19, CDK6, CDS2, CHD9, CKAP5, CLDN2, CLIP1, CLU, CMIP, CNOT1, CNOT2, CNTNAP3B, COMMD10, CP, CPLANE1, CREBBP, CRIM1, CRK, CSGALNACT1,
CSPP1, CSTPP1, CTNNA1, CUX1, CXADR, CYP24A1, CYSTM1, DAG1, DCBLD2, DENND4A, DERA, DHRS3, DHX36, DIAPH3, DIP2B, DNAAF9, DOCK5, DSCAM, DSG2, DTNB, EBF1, ECI1, EDN1, EEF1D, EFNA5,
EGLN1, EHBP1, EIF3A, EIF3H, ELF2, ELF3, ELL2, EML4, ENAH, EPB41L5, EPC1, ERC1, ERC2, ERO1A, ERRFI1, ETF1, ETFA, EZR, FAF1, FAF2, FAM107B, FAM120B, FAM13A, FAM222B, FAR1,
FBXL20, FBXO11, FEZ2, FGB, FGFR1, FGG, FHIT, FILIP1, FLVCR1, FN1, FNDC3A, FNDC3B, FOSL1, FOXK2, FOXP1, FRMD3, FTL, FTO, G3BP1, GABRB3, GALNT10, GBE1, GCNT2, GCNT3, GLIS3,
GNB5, GNG12, GOLM1, GOSR1, GPCPD1, GPD2, GPRC5A, GPRIN3, GRAMD1A, GTF2IRD1, GULP1, HACD2, HGD, HIBADH, HIP1, HIPK2, HJURP, HMBOX1, HNRNPA2B1, HNRNPU, HOMER2, HPCAL1, HSP90AA1, HSP90AB1, IBTK,
IGBP1, IGF2BP3, IGF2R, IGFBP3, IL6ST, INO80, INPP4B, INSR, IQCJ-SCHIP1, IQGAP1, ITFG1, ITGA3, ITGB1, ITGB5, JPT1, KCMF1, KCNT2, KDM2A, KIAA0319, KIF13A, KIF18B, KIFC3, KLHL5, KMT2E, KMT5B,
KPNA4, KYNU, LAMB1, LAPTM4B, LATS1, LDHB, LDLR, LDLRAD4, LGR4, LIMCH1, LITAF, LLGL2, LNX1, LONP2, LPGAT1, LPP, LRIG2, LRMDA, LRRK2, LTBP1, MAGI2, MAN2C1, MAP3K1, MAP3K2, MAP3K20,
MAP4, MAPK1IP1L, MAPK6, MBTPS1, MCPH1, MCU, METAP2, METTL8, MFF, MGLL, MIA2, MORF4L2, MPG, MPZL1, MSRA, MTA3, MTCL1, MTHFD1L, MTUS1, MUC13, MUC5AC, MUC5B, MVP, MYADM, MYCBP2,
MYO10, MYO1D, MYO1E, MYO5A, MYO9A, MZT2A, NAAA, NAP1L1, NCOA2, NCOR1, NCOR2, NECTIN2, NEDD4L, NF1, NFAT5, NINL, NIPBL, NMT1, NR1D2, NR1H2, NR4A1, NR4A2, NRAS, NRBP1, NRG1,
NRP1, NSD1, NTS, NUFIP2, OPHN1, OSBPL9, OSMR, PACS1, PAK4, PAQR5, PATJ, PCGF6, PCNP, PCNX1, PCNX2, PDCD11, PDE3A, PDE4D, PDIA4, PDLIM5, PDPR, PDXK, PECR, PGRMC2, PHC3,
PHLDB2, PHLPP1, PHTF1, PICALM, PIGB, PILRB, PIR, PLA2G4A, PLAUR, PLCB1, PLCB4, PLCH1, PLD3, PLD5, PLIN3, POC1B, POLDIP3, POLR1A, PON2, PPM1D, PPP1R21, PPP1R9A, PPP2R5E, PPP4R1, PPP6R2,
PRICKLE2, PRKAA1, PRNP, PROS1, PROSER3, PRPF3, PRR12, PSME4, PTBP3, PTGR1, PTGS2, PTK2, PTP4A1, PTPN12, PTPN14, PTPRM, QRICH1, R3HDM1, RAB3GAP2, RAI14, RANBP17, RAPGEF2, RBFOX3, RBL1, RBM20,
RBM28, RBM39, RBM47, RBM6, RBMX, RCOR1, RFX3, RGS20, RHEB, RHPN2, RNF215, RPL13A, RPL15, RPL29, RPL32, RPL5, RPLP0, RPN2, RPRD2, RPS11, RPS21, RPS3, RPS6, RPS6KC1, RPS7,
RPS9, RSL1D1, RSU1, RTN4, RTTN, RUSC2, SAE1, SBF2, SCAMP1, SCAMP3, SEC63, SEL1L, SERTAD2, SESTD1, SEZ6L2, SFPQ, SH3RF1, SH3RF2, SHANK2, SHLD1, SHLD2, SIRT2, SKP1, SLC16A4, SLC22A23,
SLC22A3, SLC23A1, SLC25A13, SLC25A16, SLC25A2, SLC25A37, SLC2A3, SLC30A9, SLC35E1, SLPI, SLTM, SMAD2, SMURF2, SNRK, SP2, SPAG9, SPG11, SPPL3, SQSTM1, SRGAP1, ST3GAL2, ST6GAL2, STX5, SUPT16H, SYNE2,
SYT1, TAC4, TANK, TAX1BP1, TBC1D8, TBK1, TCF12, TESC, TFCP2, TFPI, TGFBI, THRAP3, THSD4, TJP1, TLK1, TM4SF1, TM4SF20, TMC5, TMEM156, TMEM164, TMEM87A, TNFRSF10B, TNRC18, TNRC6A, TNRC6B,
TOR1AIP2, TP63, TPM4, TRIM24, TRIO, TRIP12, TSG101, TSPAN14, TTC17, TUBGCP4, TULP4, TXNRD1, UBAP2, UBE2K, UPF2, URI1, USP36, USP4, USP47, USP6NL, USP8, USP9X, UTP20, VCAN, VCL,
VCP, VPS13C, VPS53, WASHC4, WDFY1, WDR72, WWC1, WWP2, XRCC5, XRN2, XRRA1, YIPF5, YWHAQ, ZBTB20, ZCCHC7, ZFAND3, ZFAND6, ZFP64, ZMIZ1, ZNF331, ZNF367, ZNF638, ZNRF3, ZRANB3, ZSWIM6
